# CPC004 VCAP 24H-alprenolol hydrochloride-10.0

Organism: Homo sapiens
Source: Enrichr library LINCS L1000 Chem Pert
Set type: genes differentially expressed after treatment with a drug or compound
Resource: https://clue.io/

Up-regulated or higher (7):
- AHCYL2 (adenosylhomocysteinase like 2)
- BNIP3L (BCL2 interacting protein 3 like)
- IFNA2 (interferon alpha 2)
- IPO9 (importin 9)
- KCNQ1 (potassium voltage-gated channel subfamily Q member 1)
- KLHL27 (kelch like family member 27)
- TANC2 (tetratricopeptide repeat, ankyrin repeat and coiled-coil containing 2)

Down-regulated or lower (10):
- ASF1A (anti-silencing function 1A histone chaperone)
- CACYBP (calcyclin binding protein)
- BRD3OS (BRD3 opposite strand)
- PRDM16 (PR/SET domain 16)
- NCAPD2 (non-SMC condensin I complex subunit D2)
- EYA2 (EYA transcriptional coactivator and phosphatase 2)
- HNRNPR (heterogeneous nuclear ribonucleoprotein R)
- CAD (carbamoyl-phosphate synthetase 2, aspartate transcarbamylase, and dihydroorotase)
- ATP6V0E1 (ATPase H+ transporting V0 subunit e1)
- APMAP (adipocyte plasma membrane associated protein)
